# LRRC8A

Organism: Homo sapiens
Source: Harmonizome dataset CM4AI KOLF21J CRISPRi Gene Perturbation Atlas
Set type: gene perturbation
Association: gene-gene perturbation associations by differential expression of gene A following perturbation of gene B
Measurement: gene expression by RNA-seq

leucine rich repeat containing 8 family, member A. This gene encodes a protein belonging to the leucine-rich repeat family of proteins, which are involved in diverse biological processes, including cell adhesion, cellular trafficking, and hormone-receptor interactions. This family member is a putative four-pass transmembrane protein that plays a role in B cell development. Defects in this gene cause autosomal dominant non-Bruton type agammaglobulinemia, an immunodeficiency disease resulting from defects in B cell maturation. Multiple alternatively spliced transcript variants, which encode the same protein, have been identified for this gene. [provided by RefSeq, Jul 2008] (NCBI Entrez Gene Database, 56262)

Increased expression (259):
RDH12, KCNG2, KLHL6, GRK7, LOC124905976, F11, INHA, ADAM7, CAGE1, KCNV1, RLBP1, CMTM1, ACSM1, ALPK2, SDSL, GABRA1, LRG1, SIGLEC1, PTAFR, LCP1, CYP2C19, FSTL3, SLC22A1, BEAN1, SEZ6L,
STYXL2, DEUP1, PSPN, APOBEC3A, SLC2A5, ZPR1, SPACDR, CHCT1, DIPK1C, PEAR1, SPMIP1, CLEC19A, RRAD, ABHD16B, CILP, CD274, P3H4, DNAJC5G, MS4A4E, IGFL3, VXN, RSPH6A, TNFRSF6B, UGT1A8, PCDHB4,
CPT1A, SMIM45, CCL5, ABCA4, C2orf80, RGPD3, RFX6, HBZ, SLC44A4, TAS2R13, ADH4, PODNL1, ZNF556, PTGER2, LRRC56, KCNJ1, LOC124902436, LRRC8C-DT, RSPO3, TLX2, SAXO3, HAUS6, RAPSN, SPON2, SH3TC2,
RMND5A, MTMR11, C7orf57, SLC1A7, CNTFR, CCR3, FOXI2, STMN4, DUSP9, VCX3A, STARD6, MSH2, TSPAN1, SPATA22, FAM228A, HTR3C, MYC, CSAG3, SYT15, WDR93, LRRC70, EXOC3L1, PRR4, NKX2-5, RTL9,
LOC390937, HHEX, P2RY6, NDRG1, QPRT, GPR75, UPK3B, PCDHB12, CLDN2, IRF8, FAM186B, PRR18, KCNT1, CCS, CARF, BHLHA9, C1orf162, SCRT2, GGTA1, SPANXB1, MUC13, METRN, DUOX2, LCN1, HKDC1,
MAMLD1, RSPH10B, APBB1IP, TEKT1, P2RX2, BCL2A1, CPSF4L, CXCR2, CXCR4, C17orf107, PCDHGB4, PCDHGB2, SUPT20H, TTLL10, OPRK1, GPR12, GSTT2B, LYG2, CLRN1, CRYBA1, GLB1L2, RBM28, HMGB4, KCTD19, ERVV-2,
POU4F1, HLA-DMB, MEPE, CNR1, LRRN4, NPY2R, SLC17A3, PPA2, CSF1R, RIF1, GLRB, ZNF750, FCRL4, AGAP2, DMRT1, SPHKAP, NTN5, CTSE, HIGD2B, IDI2, EIF4E1B, EIF3CL, GALNT18, CHAT, CYP2J2,
AQP10, ZNF398, GH2, SMG9, RBP4, GRAP2, FOXP3, OR14A2, FRMPD1, PSMA8, ATP6V0D2, AMDHD1, ADAM20, PMS2, ALG11, TRIM15, LPAR5, PLGLB2, GPT, OR13A1, FAM161B, CLCF1, KIF4B, ZKSCAN3, LOC102724877,
CFAP53, BTF3, CD8A, OR5A1, USHBP1, NRGN, TMIGD2, TAMM41, STK39, NES, SYCP2L, PFKP, ZNF345, UBE2D4, PPP1R35, TANGO6, MAP6D1, NEMP1, PROKR2, PLRG1, SCP2, TYW3, PARP2, OGFRL1, MALT1,
HPS4, SHFL, MMS22L, OSTC, P2RX5, KLHL26, SUB1, SEM1, DOP1A, SCAND3, LETMD1, CGAS, UBL3, PUS10, BRK1, DNAJC10, FAHD2A, ZNF717, AURKAIP1, RASGEF1C, C16orf95, ARL8B, AGFG2, DGCR2, ABCC10,
LRRC34, GLO1, NRXN2, SH3BP1, SLC25A32, ZNF610, TMEM147, IGSF9B, ARL4A

Decreased expression (101):
- PRMT8 (protein arginine methyltransferase 8)
- CRISPLD2 (cysteine rich secretory protein LCCL domain containing 2)
- RAB6B (RAB6B, member RAS oncogene family)
- CA3 (carbonic anhydrase 3)
- EFNB1 (ephrin B1)
- LHFPL3 (LHFPL tetraspan subfamily member 3)
- ZNF773 (zinc finger protein 773)
- CADM2 (cell adhesion molecule 2)
- ATP2A2 (ATPase sarcoplasmic/endoplasmic reticulum Ca2+ transporting 2)
- MEIS2 (Meis homeobox 2)
- PPP1R3D (protein phosphatase 1 regulatory subunit 3D)
- CNPY2 (canopy FGF signaling regulator 2)
- DPP6 (dipeptidyl peptidase like 6)
- RAI1 (retinoic acid induced 1)
- HHIP (hedgehog interacting protein)
- OPLAH (5-oxoprolinase, ATP-hydrolysing)
- CEACAM19 (CEA cell adhesion molecule 19)
- SPART (spartin)
- ITPRID2 (ITPR interacting domain containing 2)
- FRAT1 (FRAT regulator of Wnt signaling pathway 1)
- LRRTM4 (leucine rich repeat transmembrane neuronal 4)
- SPIN2A (spindlin family member 2A)
- TM4SF18 (transmembrane 4 L six family member 18)
- CPNE5 (copine 5)
- CNTNAP4 (contactin associated protein family member 4)
- CMKLR2 (chemerin chemokine-like receptor 2)
- ZNF880 (zinc finger protein 880)
- LYSMD1 (LysM domain containing 1)
- SCN1A (sodium voltage-gated channel alpha subunit 1)
- ARHGEF16 (Rho guanine nucleotide exchange factor 16)
- ARSL (arylsulfatase L)
- FOXO6 (forkhead box O6)
- SSR2 (signal sequence receptor subunit 2)
- SLC19A3 (solute carrier family 19 member 3)
- MYCBPAP (MYCBP associated protein)
- DAZL (deleted in azoospermia like)
- PRR14 (proline rich 14)
- CDC42EP1 (CDC42 effector protein 1)
- GNG7 (G protein subunit gamma 7)
- NBEA (neurobeachin)
- EFNA1 (ephrin A1)
- STS (steroid sulfatase)
- GPNMB (glycoprotein nmb)
- ZFAND1 (zinc finger AN1-type containing 1)
- RRM1 (ribonucleotide reductase catalytic subunit M1)
- ZNF143 (zinc finger protein 143)
- ACSF3 (acyl-CoA synthetase family member 3)
- CMSS1 (cms1 ribosomal small subunit homolog)
- HCFC1 (host cell factor C1)
- POLR3GL (RNA polymerase III subunit GL)
- SYT10 (synaptotagmin 10)
- PLAA (phospholipase A2 activating protein)
- FAM174A (family with sequence similarity 174 member A)
- CSKMT (citrate synthase lysine methyltransferase)
- SMCHD1 (structural maintenance of chromosomes flexible hinge domain containing 1)
- DTNB (dystrobrevin beta)
- SPMIP6 (sperm microtubule inner protein 6)
- JOSD2 (Josephin domain containing 2)
- CRYM (crystallin mu)
- PTPRB (protein tyrosine phosphatase receptor type B)
- ITPRID1 (ITPR interacting domain containing 1)
- PCDHGA9 (protocadherin gamma subfamily A, 9)
- NR1I2 (nuclear receptor subfamily 1 group I member 2)
- HEYL (hes related family bHLH transcription factor with YRPW motif like)
- TMPRSS4 (transmembrane serine protease 4)
- SMTNL1 (smoothelin like 1)
- ADPRH (ADP-ribosylarginine hydrolase)
- NIPSNAP3B (nipsnap homolog 3B)
- SMPD2 (sphingomyelin phosphodiesterase 2)
- STK31 (serine/threonine kinase 31)
- RBFOX3 (RNA binding fox-1 homolog 3)
- MELK (maternal embryonic leucine zipper kinase)
- A1CF (APOBEC1 complementation factor)
- NLRC4 (NLR family CARD domain containing 4)
- PRR15L (proline rich 15 like)
- PRAM1 (PML-RARA regulated adaptor molecule 1)
- ALDH1L1 (aldehyde dehydrogenase 1 family member L1)
- GSDMA (gasdermin A)
- RTBDN (retbindin)
- IGFL4 (IGF like family member 4)
- ARHGAP30 (Rho GTPase activating protein 30)
- SLC16A8 (solute carrier family 16 member 8)
- OLIG1 (oligodendrocyte transcription factor 1)
- ENTPD3 (ectonucleoside triphosphate diphosphohydrolase 3)
- SLC2A11 (solute carrier family 2 member 11)
- GOLGA6B (golgin A6 family member B)
- FNDC8 (fibronectin type III domain containing 8)
- RRP1B (ribosomal RNA processing 1B)
- CLINT1 (clathrin interactor 1)
- SPOPL (speckle type BTB/POZ protein like)
- JAK2 (Janus kinase 2)
- ACIN1 (apoptotic chromatin condensation inducer 1)
- MPHOSPH8 (M-phase phosphoprotein 8)
- ZP3 (zona pellucida glycoprotein 3)
- BRSK2 (BR serine/threonine kinase 2)
- NAALADL2 (N-acetylated alpha-linked acidic dipeptidase like 2)
- ZFP41 (ZFP41 zinc finger protein)
- EIF2B5 (eukaryotic translation initiation factor 2B subunit epsilon)
- TRIP13 (thyroid hormone receptor interactor 13)
- A2ML1 (alpha-2-macroglobulin like 1)
- DZIP1L (DAZ interacting zinc finger protein 1 like)
